Organism: Homo sapiens
Source: Enrichr library LINCS L1000 Chem Pert
Set type: genes differentially expressed after treatment with a drug or compound
Resource: https://clue.io/

Up-regulated or higher (57):
- POU3F2 (POU class 3 homeobox 2)
- PRPF4 (pre-mRNA splicing tri-snRNP complex factor PRPF4)
- INPP4A (inositol polyphosphate-4-phosphatase type I A)
- IGKC (immunoglobulin kappa constant)
- PLEKHH3 (pleckstrin homology, MyTH4 and FERM domain containing H3)
- CEP104 (centrosomal protein 104)
- ITGA5 (integrin subunit alpha 5)
- PPP6R1 (protein phosphatase 6 regulatory subunit 1)
- NRG1 (neuregulin 1)
- MTMR7 (myotubularin related protein 7)
- SCYL3 (SCY1 like pseudokinase 3)
- MRPL15 (mitochondrial ribosomal protein L15)
- MVB12B (multivesicular body subunit 12B)
- QKI (QKI, KH domain containing RNA binding)
- NUP210 (nucleoporin 210)
- ASMTL (acetylserotonin O-methyltransferase like)
- TANC2 (tetratricopeptide repeat, ankyrin repeat and coiled-coil containing 2)
- SRCAP (Snf2 related CREBBP activator protein)
- HSPA1L (heat shock protein family A (Hsp70) member 1 like)
- COCH (cochlin)
- TOX4 (TOX high mobility group box family member 4)
- HUNK (hormonally up-regulated Neu-associated kinase)
- SLC29A1 (solute carrier family 29 member 1 (Augustine blood group))
- NBR1 (NBR1 autophagy cargo receptor)
- KDM6A (lysine demethylase 6A)
- OR1D2 (olfactory receptor family 1 subfamily D member 2)
- PIGF (phosphatidylinositol glycan anchor biosynthesis class F)
- PATJ (PATJ crumbs cell polarity complex component)
- KDM5B (lysine demethylase 5B)
- NRXN2 (neurexin 2)
- LMO4 (LIM domain only 4)
- UCP3 (uncoupling protein 3)
- NPRL3 (NPR3 like, GATOR1 complex subunit)
- ADAMTS8 (ADAM metallopeptidase with thrombospondin type 1 motif 8)
- NPY (neuropeptide Y)
- NEU2 (neuraminidase 2)
- CST6 (cystatin E/M)
- BAG3 (BAG cochaperone 3)
- MEIS3P1 (Meis homeobox 3 pseudogene 1)
- NR2E3 (nuclear receptor subfamily 2 group E member 3)
- EDEM1 (ER degradation enhancing alpha-mannosidase like protein 1)
- PTPRC (protein tyrosine phosphatase receptor type C)
- NPM1 (nucleophosmin 1)
- PKLR (pyruvate kinase L/R)
- APEH (acylaminoacyl-peptide hydrolase)
- CEBPZ (CCAAT enhancer binding protein zeta)
- PPFIBP1 (PPFIB scaffold protein 1)
- SHTN1 (shootin 1)
- FOXC2 (forkhead box C2)
- NQO2 (N-ribosyldihydronicotinamide:quinone dehydrogenase 2)
- ITGA2B (integrin subunit alpha 2b)
- DMWD (DM1 locus, WD repeat containing)
- KCNJ12 (potassium inwardly rectifying channel subfamily J member 12)
- CTBP2 (C-terminal binding protein 2)
- LOX (lysyl oxidase)
- INF2 (inverted formin 2)
- REEP4 (receptor accessory protein 4)

Down-regulated or lower (52):
ABCF3, ADGRB3, ADM, ADRB2, AKT3, ALDH4A1, AMZ2, APOD, ARHGAP25, ASH1L, ATF4, ATP5MJ, ATP9A, ATXN7L1, B3GALT1, BBX, C6orf62, CASP2, CCHCR1, CCL18, CEP135, CEP83, CGREF1, CHD3, CIB2,
CLN3, CNTLN, COL6A1, COL8A1, CORO1A, CYP1A1, DENR, DHRS2, DHRS9, DRD1, EIF1AX, ESRRA, H2AC11, HADHA, HEBP1, KYAT3, MELK, NALF2, PGRMC1, PIN1, PRKAR1B, PSMC6, RAB27A, RETREG2, ZNF586,
ZNF862, ZNF91

Set: CPC014 A549 24H-s2001-10.0
